Organism: Homo sapiens
Source: Enrichr library LINCS L1000 Chem Pert
Set type: genes differentially expressed after treatment with a drug or compound
Resource: https://clue.io/

Up-regulated or higher (32):
- ATXN7L1 (ataxin 7 like 1)
- EPAS1 (endothelial PAS domain protein 1)
- ADAMTS7 (ADAM metallopeptidase with thrombospondin type 1 motif 7)
- EP300 (EP300 lysine acetyltransferase)
- APEH (acylaminoacyl-peptide hydrolase)
- TRIM13 (tripartite motif containing 13)
- EYA2 (EYA transcriptional coactivator and phosphatase 2)
- ZNF79 (zinc finger protein 79)
- IQGAP1 (IQ motif containing GTPase activating protein 1)
- FUBP1 (far upstream element binding protein 1)
- COPS8 (COP9 signalosome subunit 8)
- HIC2 (HIC ZBTB transcriptional repressor 2)
- MSX1 (msh homeobox 1)
- ALMS1 (ALMS1 centrosome and basal body associated protein)
- PMM2 (phosphomannomutase 2)
- CLASP2 (cytoplasmic linker associated protein 2)
- FRS2 (fibroblast growth factor receptor substrate 2)
- H2BC8 (H2B clustered histone 8)
- CORO1A (coronin 1A)
- ELP4 (elongator acetyltransferase complex subunit 4)
- HCCS (holocytochrome c synthase)
- IFNA2 (interferon alpha 2)
- DDR2 (discoidin domain receptor tyrosine kinase 2)
- CRB1 (crumbs cell polarity complex component 1)
- DOCK9 (dedicator of cytokinesis 9)
- ERAP1 (endoplasmic reticulum aminopeptidase 1)
- PRKG1 (protein kinase cGMP-dependent 1)
- CALM1 (calmodulin 1)
- DHRS2 (dehydrogenase/reductase 2)
- CD40 (CD40 molecule)
- ADH5 (alcohol dehydrogenase 5 (class III), chi polypeptide)
- HHEX (hematopoietically expressed homeobox)

Down-regulated or lower (14):
- ACOT13 (acyl-CoA thioesterase 13)
- BCKDHB (branched chain keto acid dehydrogenase E1 subunit beta)
- CDC16 (cell division cycle 16)
- CDH18 (cadherin 18)
- CDKL5 (cyclin dependent kinase like 5)
- EIF4EBP1 (eukaryotic translation initiation factor 4E binding protein 1)
- GTF2A1 (general transcription factor IIA subunit 1)
- KLRC3 (killer cell lectin like receptor C3)
- MTCL1 (microtubule crosslinking factor 1)
- MVB12B (multivesicular body subunit 12B)
- OXCT1 (3-oxoacid CoA-transferase 1)
- PSME2 (proteasome activator subunit 2)
- STAT5B (signal transducer and activator of transcription 5B)
- WASHC3 (WASH complex subunit 3)

Gene list: CPC005 MCF7 24H-tamoxifen, 4-hydroxy-, (z)--10.0
